BRD-A58767537_afatinib_HME1_3_h_0.04_um
Homo sapiens, Harmonizome dataset LINCS L1000 CMAP Signatures of Differentially Expressed Genes for Small Molecules

Set type: small molecule perturbation
Association: gene-small molecule associations by differential expression of gene following small molecule perturbation
Measurement: gene expression by L1000 assay

Increased expression (39):
- ADH1B (alcohol dehydrogenase 1B (class I), beta polypeptide)
- DDX17 (DEAD-box helicase 17)
- TDO2 (tryptophan 2,3-dioxygenase)
- NEAT1 (nuclear paraspeckle assembly transcript 1)
- F13A1 (coagulation factor XIII A chain)
- NFATC3 (nuclear factor of activated T cells 3)
- CDKN1B (cyclin dependent kinase inhibitor 1B)
- PTCH1 (patched 1)
- PALMD (palmdelphin)
- CYP1B1 (cytochrome P450 family 1 subfamily B member 1)
- AKR1C1 (aldo-keto reductase family 1 member C1)
- CP (ceruloplasmin)
- PCSK6 (proprotein convertase subtilisin/kexin type 6)
- C14orf132 (chromosome 14 open reading frame 132)
- CROCCP2 (CROCC pseudogene 2)
- GATM (glycine amidinotransferase)
- ENPP2 (ectonucleotide pyrophosphatase/phosphodiesterase 2)
- MEIS1 (Meis homeobox 1)
- C6orf62 (chromosome 6 open reading frame 62)
- EIF5A (eukaryotic translation initiation factor 5A)
- CLU (clusterin)
- H3-3B (H3.3 histone B)
- ALDH1A1 (aldehyde dehydrogenase 1 family member A1)
- C1R (complement C1r)
- NUPR1 (nuclear protein 1, transcriptional regulator)
- LBP (lipopolysaccharide binding protein)
- RPL37A (ribosomal protein L37a)
- REEP1 (receptor accessory protein 1)
- MEF2C (myocyte enhancer factor 2C)
- PIK3R1 (phosphoinositide-3-kinase regulatory subunit 1)
- RELN (reelin)
- TCN1 (transcobalamin 1)
- SESN1 (sestrin 1)
- TSC22D3 (TSC22 domain family member 3)
- MTUS1 (microtubule associated scaffold protein 1)
- RBP1 (retinol binding protein 1)
- AKR1C2 (aldo-keto reductase family 1 member C2)
- 1060P11.3
- ASS1 (argininosuccinate synthase 1)

Decreased expression (59):
- CXCL8 (C-X-C motif chemokine ligand 8)
- SPOCK1 (SPARC (osteonectin), cwcv and kazal like domains proteoglycan 1)
- ECM1 (extracellular matrix protein 1)
- LTA4H (leukotriene A4 hydrolase)
- MALL (mal, T cell differentiation protein like)
- MAP7 (microtubule associated protein 7)
- BID (BH3 interacting domain death agonist)
- GPX1 (glutathione peroxidase 1)
- INHBA (inhibin subunit beta A)
- CYP27B1 (cytochrome P450 family 27 subfamily B member 1)
- CD55 (CD55 molecule (Cromer blood group))
- CHIC2 (cysteine rich hydrophobic domain 2)
- PSD3 (pleckstrin and Sec7 domain containing 3)
- CDCP1 (CUB domain containing protein 1)
- IL1B (interleukin 1 beta)
- COBL (cordon-bleu WH2 repeat protein)
- NPY1R (neuropeptide Y receptor Y1)
- ALCAM (activated leukocyte cell adhesion molecule)
- DUSP4 (dual specificity phosphatase 4)
- FOSL1 (FOS like 1, AP-1 transcription factor subunit)
- ISG20 (interferon stimulated exonuclease gene 20)
- AREG (amphiregulin)
- LDLR (low density lipoprotein receptor)
- COG7 (component of oligomeric golgi complex 7)
- PHLDA2 (pleckstrin homology like domain family A member 2)
- GPRC5A (G protein-coupled receptor class C group 5 member A)
- TGFA (transforming growth factor alpha)
- GLIPR1 (GLI pathogenesis related 1)
- UPP1 (uridine phosphorylase 1)
- FN1 (fibronectin 1)
- SAT1 (spermidine/spermine N1-acetyltransferase 1)
- KRT13 (keratin 13)
- CTNND1 (catenin delta 1)
- CD9 (CD9 molecule)
- AXL (AXL receptor tyrosine kinase)
- SDC4 (syndecan 4)
- SERPINB1 (serpin family B member 1)
- MYC (MYC proto-oncogene, bHLH transcription factor)
- IER3 (immediate early response 3)
- ADD3 (adducin 3)
- LRRFIP1 (LRR binding FLII interacting protein 1)
- EMP1 (epithelial membrane protein 1)
- ANPEP (alanyl aminopeptidase, membrane)
- PLAUR (plasminogen activator, urokinase receptor)
- PHLDA1 (pleckstrin homology like domain family A member 1)
- SERPINA1 (serpin family A member 1)
- ACVR1 (activin A receptor type 1)
- TM4SF1 (transmembrane 4 L six family member 1)
- KRT6B (keratin 6B)
- LAMB3 (laminin subunit beta 3)
- ANXA1 (annexin A1)
- LAMC2 (laminin subunit gamma 2)
- TCF7L2 (transcription factor 7 like 2)
- PLAT (plasminogen activator, tissue type)
- SPARC (secreted protein acidic and cysteine rich)
- DUSP6 (dual specificity phosphatase 6)
- HBEGF (heparin binding EGF like growth factor)
- TNFAIP6 (TNF alpha induced protein 6)
- MAFF (MAF bZIP transcription factor F)
